Organism: Homo sapiens
Source: Harmonizome dataset DeepCoverMOA Drug Mechanisms of Action
Set type: drug perturbation
Association: gene-small molecule associations by differential expression of gene following small molecule perturbation
Measurement: protein expression by mass spectrometry

High expression (100):
APOB, TMEM59, CAVIN2, ITM2B, NR4A2, ACSS2, LRP10, SCD, FDFT1, NCOA4, ITM2C, SLC16A6, MSMO1, FAM199X, IDI1, IFNGR1, TAX1BP1, TNFRSF10D, TNFRSF10B, NBR1, HMGCR, PIP, TNFRSF21, KCNN4, LPIN1,
HMGCS1, SQLE, APOE, ERG28, LSS, MVK, NDFIP2, ALDOC, FGFR1, MAP1LC3B2, RNF130, ACVR2A, ACAT2, RNF149, PER1, F2RL1, TRIM2, CSNK1D, NDRG1, RNF19A, DHCR7, PDE2A, LDLR, HSH2D, DUSP4,
HSD17B7, GDF15, S100A14, CSNK1E, PTPRS, JAG1, SDCBP, CD55, CALCOCO2, SERPINE2, TMEM200A, UBL3, SQSTM1, CTHRC1, SPTBN5, GJC1, RNF145, CYP51A1, TP53I3, ARL4A, UGCG, SC5D, PFKFB1, DHCR24, PRF1,
PLEKHB2, MYRF, CRY2, DUSP6, FDPS, ACVR1B, SPATA13, SLC49A4, PFKFB4, ITGB4, MVD, WIPI1, SLC43A2, TMEM185B, DPH6, FASN, IDH1, CLDN3, TNFRSF6B, IFRD1, GRN, F2R, PTTG1IP, SERINC1, SLC38A2

Low expression (100):
- KMT2B (lysine methyltransferase 2B)
- F3 (coagulation factor III, tissue factor)
- PKHD1 (PKHD1 ciliary IPT domain containing fibrocystin/polyductin)
- SHCBP1 (SHC binding and spindle associated 1)
- PPP1R15B (protein phosphatase 1 regulatory subunit 15B)
- NFE2L3 (NFE2 like bZIP transcription factor 3)
- NR1D1 (nuclear receptor subfamily 1 group D member 1)
- PTTG1 (PTTG1 regulator of sister chromatid separation, securin)
- KNSTRN (kinetochore localized astrin (SPAG5) binding protein)
- PLK1 (polo like kinase 1)
- PSRC1 (proline and serine rich coiled-coil 1)
- PBK (PDZ binding kinase)
- TOP2A (DNA topoisomerase II alpha)
- CDCA2 (cell division cycle associated 2)
- SPAG5 (sperm associated antigen 5)
- SACK1D (scaffolding CK1 anchoring protein D)
- UBE2S (ubiquitin conjugating enzyme E2 S)
- KIF11 (kinesin family member 11)
- ANLN (anillin, actin binding protein)
- CDC20 (cell division cycle 20)
- DLGAP5 (DLG associated protein 5)
- RRM2 (ribonucleotide reductase regulatory subunit M2)
- CCNB1 (cyclin B1)
- ESPL1 (extra spindle pole bodies like 1, separase)
- KIF20B (kinesin family member 20B)
- RHOBTB3 (Rho related BTB domain containing 3)
- SPDL1 (spindle apparatus coiled-coil protein 1)
- CDC25B (cell division cycle 25B)
- PCLAF (PCNA clamp associated factor)
- DIAPH3 (diaphanous related formin 3)
- NKAP (NFKB activating protein)
- RUSC1 (RUN and SH3 domain containing 1)
- UBE2C (ubiquitin conjugating enzyme E2 C)
- STK17B (serine/threonine kinase 17b)
- RAD51AP1 (RAD51 associated protein 1)
- PCSK6 (proprotein convertase subtilisin/kexin type 6)
- DONSON (DNA replication fork stabilization factor DONSON)
- PRR11 (proline rich 11)
- CDKN3 (cyclin dependent kinase inhibitor 3)
- RND3 (Rho family GTPase 3)
- CDCA3 (cell division cycle associated 3)
- KPNA2 (karyopherin subunit alpha 2)
- OIP5 (Opa interacting protein 5)
- ZRANB1 (zinc finger RANBP2-type containing 1)
- MYBL2 (MYB proto-oncogene like 2)
- RGS3 (regulator of G protein signaling 3)
- DIPK1B (divergent protein kinase domain 1B)
- CCNA2 (cyclin A2)
- KNL1 (kinetochore scaffold 1)
- DCLRE1A (DNA cross-link repair 1A)
- BUB1B (BUB1 mitotic checkpoint serine/threonine kinase B)
- KIF22 (kinesin family member 22)
- PPP1R12B (protein phosphatase 1 regulatory subunit 12B)
- CPA4 (carboxypeptidase A4)
- G2E3 (G2/M-phase specific E3 ubiquitin protein ligase)
- CCNB2 (cyclin B2)
- SKA1 (spindle and kinetochore associated complex subunit 1)
- MCPH1 (microcephalin 1)
- EXPH5 (exophilin 5)
- KIF20A (kinesin family member 20A)
- MIS18A (MIS18 kinetochore protein A)
- DEPDC1B (DEP domain containing 1B)
- RAD51 (RAD51 recombinase)
- TTK (TTK protein kinase)
- ARL14EPL (ARF like GTPase 14 effector protein like)
- MYBL1 (MYB proto-oncogene like 1)
- SUV39H1 (SUV39H1 histone lysine methyltransferase)
- BUB1 (BUB1 mitotic checkpoint serine/threonine kinase)
- MKI67 (marker of proliferation Ki-67)
- ZNF142 (zinc finger protein 142)
- TPX2 (TPX2 microtubule nucleation factor)
- CENATAC (centrosomal AT-AC splicing factor)
- ZNF721 (zinc finger protein 721)
- KIF18A (kinesin family member 18A)
- ANTKMT (adenine nucleotide translocase lysine methyltransferase)
- CHRNA5 (cholinergic receptor nicotinic alpha 5 subunit)
- SYDE1 (synapse defective Rho GTPase activating protein 1)
- PDSS1 (decaprenyl diphosphate synthase subunit 1)
- HNRNPA1 (heterogeneous nuclear ribonucleoprotein A1)
- LRR1 (leucine rich repeat protein 1)
- STARD7 (StAR related lipid transfer domain containing 7)
- KIF2C (kinesin family member 2C)
- FANCA (FA complementation group A)
- SKA2 (spindle and kinetochore associated complex subunit 2)
- STC2 (stanniocalcin 2)
- POLK (DNA polymerase kappa)
- GTSE1 (G2 and S-phase expressed 1)
- CTNNAL1 (catenin alpha like 1)
- DNA2 (DNA replication helicase/nuclease 2)
- NFE2L1 (NFE2 like bZIP transcription factor 1)
- GAS6 (growth arrest specific 6)
- ARHGAP11A (Rho GTPase activating protein 11A)
- PRELID3B (PRELI domain containing 3B)
- ZNF217 (zinc finger protein 217)
- HDIP1 (HDAC and MIER1 interacting protein 1)
- CDC25C (cell division cycle 25C)
- HMMR (hyaluronan mediated motility receptor)
- HELLS (helicase, lymphoid specific)
- ATAD5 (ATPase family AAA domain containing 5)
- CKAP2L (cytoskeleton associated protein 2L)

Set: CGP77675
Link: https://pubchem.ncbi.nlm.nih.gov/compound/5311381
